Set: CPC006 U937 6H-BRD-K43620258-80.0
Species: Homo sapiens
Database: Enrichr library LINCS L1000 Chem Pert
Set type: genes differentially expressed after treatment with a drug or compound
Resource: https://clue.io/

Up-regulated or higher (137):
- ADAM17 (ADAM metallopeptidase domain 17)
- DMWD (DM1 locus, WD repeat containing)
- HACL2 (2-hydroxyacyl-CoA lyase 2)
- HOMER2 (homer scaffold protein 2)
- CREB1 (cAMP responsive element binding protein 1)
- FOXC2 (forkhead box C2)
- LDAH (lipid droplet associated hydrolase)
- IDH3A (isocitrate dehydrogenase (NAD(+)) 3 catalytic subunit alpha)
- WWC2 (WW and C2 domain containing 2)
- ENDOU (endonuclease, poly(U) specific)
- CPD (carboxypeptidase D)
- KCTD7 (potassium channel tetramerization domain containing 7)
- TCF20 (transcription factor 20)
- NPHP4 (nephrocystin 4)
- PIP4K2A (phosphatidylinositol-5-phosphate 4-kinase type 2 alpha)
- DTNA (dystrobrevin alpha)
- CCL25 (C-C motif chemokine ligand 25)
- ASRGL1 (asparaginase and isoaspartyl peptidase 1)
- ACTG1 (actin gamma 1)
- CBFA2T2 (CBFA2/RUNX1 partner transcriptional co-repressor 2)
- CEP76 (centrosomal protein 76)
- CCND2 (cyclin D2)
- PHKA1 (phosphorylase kinase regulatory subunit alpha 1)
- TRIM13 (tripartite motif containing 13)
- LRPAP1 (LDL receptor related protein associated protein 1)
- NOX4 (NADPH oxidase 4)
- NR3C1 (nuclear receptor subfamily 3 group C member 1)
- NR0B1 (nuclear receptor subfamily 0 group B member 1)
- HSPH1 (heat shock protein family H (Hsp110) member 1)
- XPNPEP2 (X-prolyl aminopeptidase 2)
- AAGAB (alpha and gamma adaptin binding protein)
- HUNK (hormonally up-regulated Neu-associated kinase)
- ADH5 (alcohol dehydrogenase 5 (class III), chi polypeptide)
- PPP1CC (protein phosphatase 1 catalytic subunit gamma)
- NUDT21 (nudix hydrolase 21)
- DYRK2 (dual specificity tyrosine phosphorylation regulated kinase 2)
- ANKRD12 (ankyrin repeat domain 12)
- CRBN (cereblon)
- NPAS1 (neuronal PAS domain protein 1)
- NPAS2 (neuronal PAS domain protein 2)
- ABI2 (abl interactor 2)
- IGHM (immunoglobulin heavy constant mu)
- FZD9 (frizzled class receptor 9)
- CCKBR (cholecystokinin B receptor)
- AMDHD2 (amidohydrolase domain containing 2)
- BCL7C (BAF chromatin remodeling complex subunit BCL7C)
- INTS9 (integrator complex subunit 9)
- ADCYAP1 (adenylate cyclase activating polypeptide 1)
- TBC1D1 (TBC1 domain family member 1)
- ATP5F1D (ATP synthase F1 subunit delta)
- ITPK1 (inositol-tetrakisphosphate 1-kinase)
- CYP51A1 (cytochrome P450 family 51 subfamily A member 1)
- MELK (maternal embryonic leucine zipper kinase)
- CSK (C-terminal Src kinase)
- ABR (ABR activator of RhoGEF and GTPase)
- TAF4 (TATA-box binding protein associated factor 4)
- ART3 (ADP-ribosyltransferase 3 (inactive))
- NUDT9 (nudix hydrolase 9)
- IL6ST (interleukin 6 cytokine family signal transducer)
- KIF18B (kinesin family member 18B)
- NUSAP1 (nucleolar and spindle associated protein 1)
- APMAP (adipocyte plasma membrane associated protein)
- IFNGR1 (interferon gamma receptor 1)
- CACNB2 (calcium voltage-gated channel auxiliary subunit beta 2)
- KIRREL1 (kirre like nephrin family adhesion molecule 1)
- LRTM1 (leucine rich repeat transmembrane protein 1)
- TIPARP (TCDD inducible poly(ADP-ribose) polymerase)
- CCKAR (cholecystokinin A receptor)
- COPZ1 (coat protein complex I subunit zeta 1)
- P2RY2 (purinergic receptor P2Y2)
- NUP37 (nucleoporin 37)
- MAP7D1 (MAP7 domain containing 1)
- VAMP2 (vesicle associated membrane protein 2)
- CXCR4 (C-X-C motif chemokine receptor 4)
- MLEC (malectin)
- STX11 (syntaxin 11)
- ZNF586 (zinc finger protein 586)
- HTR5A (5-hydroxytryptamine receptor 5A)
- PTPN21 (protein tyrosine phosphatase non-receptor type 21)
- FAM149B1 (family with sequence similarity 149 member B1)
- HDC (histidine decarboxylase)
- PRKCI (protein kinase C iota)
- AFP (alpha fetoprotein)
- DMP1 (dentin matrix acidic phosphoprotein 1)
- ZNF451 (zinc finger protein 451)
- HUS1 (HUS1 checkpoint clamp component)
- AURKA (aurora kinase A)
- C6orf62 (chromosome 6 open reading frame 62)
- CAPG (capping actin protein, gelsolin like)
- CEP68 (centrosomal protein 68)
- USP15 (ubiquitin specific peptidase 15)
- FBXL12 (F-box and leucine rich repeat protein 12)
- DICER1 (dicer 1, ribonuclease III)
- WFDC8 (WAP four-disulfide core domain 8)
- HMGA2 (high mobility group AT-hook 2)
- EIF1AX (eukaryotic translation initiation factor 1A X-linked)
- MIS18A (MIS18 kinetochore protein A)
- SMC3 (structural maintenance of chromosomes 3)
- PTK2B (protein tyrosine kinase 2 beta)
- P2RY14 (purinergic receptor P2Y14)
- ABHD6 (abhydrolase domain containing 6, acylglycerol lipase)
- DDX31 (DEAD-box helicase 31)
- ARSD (arylsulfatase D)
- CYB561 (cytochrome b561)
- CALU (calumenin)
- COPS7B (COP9 signalosome subunit 7B)
- SYK (spleen associated tyrosine kinase)
- NR0B2 (nuclear receptor subfamily 0 group B member 2)
- CLU (clusterin)
- IREB2 (iron responsive element binding protein 2)
- MIA2 (MIA SH3 domain ER export factor 2)
- TAF6 (TATA-box binding protein associated factor 6)
- EI24 (EI24 autophagy associated transmembrane protein)
- TJAP1 (tight junction associated protein 1)
- COPZ2 (coat protein complex I subunit zeta 2)
- CMAS (cytidine monophosphate N-acetylneuraminic acid synthetase)
- PKP3 (plakophilin 3)
- FBXO21 (F-box protein 21)
- LOX (lysyl oxidase)
- NR4A3 (nuclear receptor subfamily 4 group A member 3)
- MPZL1 (myelin protein zero like 1)
- CYP2W1 (cytochrome P450 family 2 subfamily W member 1)
- GINS3 (GINS complex subunit 3)
- ENSA (endosulfine alpha)
- CLCNKB (chloride voltage-gated channel Kb)
- SLC25A13 (solute carrier family 25 member 13)
- SYNRG (synergin gamma)
- APEH (acylaminoacyl-peptide hydrolase)
- GUF1 (GTP binding elongation factor GUF1)
- TCP11L1 (t-complex 11 like 1)
- AQP1 (aquaporin 1 (Colton blood group))
- CCL2 (C-C motif chemokine ligand 2)
- HSP90B1 (heat shock protein 90 beta family member 1)
- COPS8 (COP9 signalosome subunit 8)
- HAVCR1 (hepatitis A virus cellular receptor 1)
- ZNF629 (zinc finger protein 629)
- PLCE1 (phospholipase C epsilon 1)

Down-regulated or lower (86):
TFDP1, ETHE1, ESRRA, BCLAF1, PRKACA, RPL18, FEV, ZNF787, PTK2, DEPDC5, HADHB, ASGR2, LINC00588, ACTB, DOT1L, IKBKE, SCP2, CREBZF, ASMT, ALDOA, ICMT, EVA1B, PPP1R14B, CCDC85B, SIKE1,
LPGAT1, ZNF862, RSRP1, ZNHIT2, EDNRA, FBN1, ATRX, CEACAM3, COG7, CNOT8, GNG11, BTC, CDC45, CD68, ATP7A, AQP1, ZNF79, REX1BD, MBNL1, CASP7, ABLIM1, GJA8, DUSP4, CHEK2, CHAT,
TRIB1, CNOT3, ZNF451, ZNF783, CRYZL1, CYLC1, IKBKB, ZNHIT6, FERMT2, IFNA2, SOX11, GPR18, ERN1, ATP5PO, HLA-DPA1, CMA1, SLC3A2, AMZ2, RXYLT1, ABCF3, ZNHIT3, HMG20B, PRLH, SLC35F6, BDH1,
ETV5, ATXN7L1, BABAM2, RFX5, ADAMTS2, ASAP3, ZSCAN12, TSR3, KPLCE, ATP5MG, PLXNA1
